Gene set: Afatinib_Hs 766T
Species: Homo sapiens
Database: Harmonizome dataset Tahoe Therapeutics Tahoe 100M Perturbation Atlas
Description: Afatinib perturbation in Hs 766T cell line (Tahoe Therapeutics)
Set type: drug perturbation
Association: gene-drug perturbation associations by differential expression of gene following drug perturbation
Measurement: gene expression by RNA-seq

Increased expression (100):
FTH1, TIMP3, PDE4D, HSP90AA1, NFATC2, IFIT3, IFI44L, B2M, FTL, IFIT2, LRP1B, KLF5, HSP90AB1, PARP14, MXRA5, SYNE2, SRRM2, HSPA8, EEF2, RFX2, ABI3BP, GBP2, AKAP12, PGAM4, SAMD9,
RPL3, ITGB8, PPP1R15A, RPL4, RPS2, RPS12, GMDS, EXT1, SOD2, RNF213, SQSTM1, RACK1, KYNU, TAPBP, CAMK1D, PABPC1, SEMA5A, SP100, KCTD12, NFE2L1, PELI2, EEPD1, SLC7A11, BCL9L, AHNAK2,
WARS1, HSPH1, EEF1G, IFITM1, ENO2, IGFBP3, EIF2AK2, OAS2, DSPP, SYN3, IFIT1, MT1E, IFI6, EEF1A1, RPL21, OAS3, PTGIS, WWOX, PLOD2, TMOD3, VIM, TPI1, DNAJA1, GUCY1A1, ROBO2,
MX1, SIK3, GBP4, LMO4, SLC12A2, PCBP2, SESTD1, MX2, SPOCK3, RPS17, PCDH9, CFB, RPS3, NUPR1, PMAIP1, EGFR, YBX1, EPSTI1, IGFBP5, IFI27, SLC6A8, GBE1, MEGF6, DTX3L, FHIT

Decreased expression (100):
- FLNB (filamin B)
- CD55 (CD55 molecule (Cromer blood group))
- NDRG1 (N-myc downstream regulated 1)
- TRIO (trio Rho guanine nucleotide exchange factor)
- NAMPT (nicotinamide phosphoribosyltransferase)
- MYOF (myoferlin)
- ITGA6 (integrin subunit alpha 6)
- MTSS1 (MTSS I-BAR domain containing 1)
- ITGA2 (integrin subunit alpha 2)
- FOXO1 (forkhead box O1)
- BCL2L1 (BCL2 like 1)
- DOCK5 (dedicator of cytokinesis 5)
- EMP1 (epithelial membrane protein 1)
- GAPDH (glyceraldehyde-3-phosphate dehydrogenase)
- CEMIP (cell migration inducing hyaluronidase 1)
- RBM39 (RNA binding motif protein 39)
- PHLDB2 (pleckstrin homology like domain family B member 2)
- CUL4B (cullin 4B)
- ADAMTS16 (ADAM metallopeptidase with thrombospondin type 1 motif 16)
- ITCH (itchy E3 ubiquitin protein ligase)
- OSMR (oncostatin M receptor)
- RICTOR (RPTOR independent companion of MTOR complex 2)
- GPRC5A (G protein-coupled receptor class C group 5 member A)
- TMSB4X (thymosin beta 4 X-linked)
- CD44 (CD44 molecule (IN blood group))
- MBNL1 (muscleblind like splicing regulator 1)
- MEF2A (myocyte enhancer factor 2A)
- TMSB10 (thymosin beta 10)
- ANXA2 (annexin A2)
- HSP90B1 (heat shock protein 90 beta family member 1)
- RPS21 (ribosomal protein S21)
- RIN2 (Ras and Rab interactor 2)
- HSD17B2 (hydroxysteroid 17-beta dehydrogenase 2)
- DPYD (dihydropyrimidine dehydrogenase)
- HM13 (histocompatibility minor 13)
- NRIP1 (nuclear receptor interacting protein 1)
- PALM2AKAP2 (PALM2 and AKAP2 fusion)
- OGA (O-GlcNAcase)
- SULF1 (sulfatase 1)
- S100A10 (S100 calcium binding protein A10)
- MINDY2 (MINDY lysine 48 deubiquitinase 2)
- ANKRD33B (ankyrin repeat domain 33B)
- LMNA (lamin A/C)
- PTK2 (protein tyrosine kinase 2)
- HSPA5 (heat shock protein family A (Hsp70) member 5)
- HIVEP3 (HIVEP zinc finger 3)
- KMT2E (lysine methyltransferase 2E (inactive))
- BLCAP (BLCAP apoptosis inducing factor)
- MSN (moesin)
- CALU (calumenin)
- PPFIBP1 (PPFIB scaffold protein 1)
- NEK7 (NIMA related kinase 7)
- EFHD2 (EF-hand domain family member D2)
- SEC31A (SEC31 homolog A, COPII component)
- ST3GAL6 (ST3 beta-galactoside alpha-2,3-sialyltransferase 6)
- DDX60L (DExD/H-box 60 like)
- PGK1 (phosphoglycerate kinase 1)
- ACTN4 (actinin alpha 4)
- MYO10 (myosin X)
- NRG1 (neuregulin 1)
- BMAL2 (basic helix-loop-helix ARNT like 2)
- CAPRIN2 (caprin family member 2)
- LRRFIP1 (LRR binding FLII interacting protein 1)
- CTNND1 (catenin delta 1)
- PSD3 (pleckstrin and Sec7 domain containing 3)
- STC1 (stanniocalcin 1)
- PLAT (plasminogen activator, tissue type)
- SBF2 (SET binding factor 2)
- PRELID2 (PRELI domain containing 2)
- ZEB1 (zinc finger E-box binding homeobox 1)
- SEMA4B (semaphorin 4B)
- COPB1 (coat protein complex I subunit beta 1)
- IL1RAPL1 (interleukin 1 receptor accessory protein like 1)
- ASAP2 (ArfGAP with SH3 domain, ankyrin repeat and PH domain 2)
- ASPH (aspartate beta-hydroxylase)
- CMIP (c-Maf inducing protein)
- BCAR3 (BCAR3 adaptor protein, NSP family member)
- AHNAK (AHNAK nucleoprotein)
- SMAD3 (SMAD family member 3)
- CDK6 (cyclin dependent kinase 6)
- EPHA2 (EPH receptor A2)
- PALLD (palladin, cytoskeletal associated protein)
- MACF1 (microtubule actin crosslinking factor 1)
- IGF2 (insulin like growth factor 2)
- TNFRSF10D (TNF receptor superfamily member 10d)
- ARHGEF10 (Rho guanine nucleotide exchange factor 10)
- ID1 (inhibitor of DNA binding 1)
- ARHGAP29 (Rho GTPase activating protein 29)
- ITGB1 (integrin subunit beta 1)
- ETS1 (ETS proto-oncogene 1, transcription factor)
- PLEC (plectin)
- KIAA1217 (KIAA1217)
- ITGBL1 (integrin subunit beta like 1)
- MYH9 (myosin heavy chain 9)
- ERC2 (ELKS/RAB6-interacting/CAST family member 2)
- NF1 (neurofibromin 1)
- SMYD3 (SET and MYND domain containing 3)
- MAP4K4 (mitogen-activated protein kinase kinase kinase kinase 4)
- FOXP1 (forkhead box P1)
- LDLR (low density lipoprotein receptor)
